Gene list: CPC020 HA1E 6H-BRD-K06750613-10.0
Species: Homo sapiens
Database: Enrichr library LINCS L1000 Chem Pert
Set type: genes differentially expressed after treatment with a drug or compound
Resource: https://clue.io/

Up-regulated or higher (127):
- AAK1 (AP2 associated kinase 1)
- ABHD2 (abhydrolase domain containing 2, acylglycerol lipase)
- ABI2 (abl interactor 2)
- ADAM28 (ADAM metallopeptidase domain 28)
- ADCYAP1 (adenylate cyclase activating polypeptide 1)
- ANKRD10 (ankyrin repeat domain 10)
- APOC1 (apolipoprotein C1)
- ARHGEF10 (Rho guanine nucleotide exchange factor 10)
- ARID4B (AT-rich interaction domain 4B)
- ATP6V0E1 (ATPase H+ transporting V0 subunit e1)
- B4GALT4 (beta-1,4-galactosyltransferase 4)
- CALD1 (caldesmon 1)
- CAPN10 (calpain 10)
- CASP10 (caspase 10)
- CCL2 (C-C motif chemokine ligand 2)
- CCL25 (C-C motif chemokine ligand 25)
- CCNC (cyclin C)
- CCND2 (cyclin D2)
- CDH3 (cadherin 3)
- CDK7 (cyclin dependent kinase 7)
- CEP104 (centrosomal protein 104)
- CEP57 (centrosomal protein 57)
- CFH (complement factor H)
- CHML (CHM like Rab escort protein)
- CPD (carboxypeptidase D)
- CSK (C-terminal Src kinase)
- CXCL2 (C-X-C motif chemokine ligand 2)
- DCN (decorin)
- DGAT1 (diacylglycerol O-acyltransferase 1)
- DICER1 (dicer 1, ribonuclease III)
- DNAH6 (dynein axonemal heavy chain 6)
- DNTTIP2 (deoxynucleotidyltransferase terminal interacting protein 2)
- DPF2 (double PHD fingers 2)
- DPM2 (dolichyl-phosphate mannosyltransferase subunit 2, regulatory)
- DTNA (dystrobrevin alpha)
- ECD (ecdysoneless cell cycle regulator)
- EDA (ectodysplasin A)
- EI24 (EI24 autophagy associated transmembrane protein)
- EIF4B (eukaryotic translation initiation factor 4B)
- ELAC2 (elaC ribonuclease Z 2)
- ENTREP3 (endosomal transmembrane epsin interactor 3)
- ERO1A (endoplasmic reticulum oxidoreductase 1 alpha)
- EXT1 (exostosin glycosyltransferase 1)
- FCGR2A (Fc gamma receptor IIa)
- FOSL2 (FOS like 2, AP-1 transcription factor subunit)
- GRIK1 (glutamate ionotropic receptor kainate type subunit 1)
- GTPBP1 (GTP binding protein 1)
- GZMA (granzyme A)
- H2BC8 (H2B clustered histone 8)
- HAVCR1 (hepatitis A virus cellular receptor 1)
- HFE (homeostatic iron regulator)
- HK2 (hexokinase 2)
- HUNK (hormonally up-regulated Neu-associated kinase)
- HUS1 (HUS1 checkpoint clamp component)
- ID4 (inhibitor of DNA binding 4)
- IGF1R (insulin like growth factor 1 receptor)
- IL22RA1 (interleukin 22 receptor subunit alpha 1)
- ITCH (itchy E3 ubiquitin protein ligase)
- KCNA6 (potassium voltage-gated channel subfamily A member 6)
- KCND3 (potassium voltage-gated channel subfamily D member 3)
- KCNMA1 (potassium calcium-activated channel subfamily M alpha 1)
- KCNQ2 (potassium voltage-gated channel subfamily Q member 2)
- KDM3A (lysine demethylase 3A)
- KDM4B (lysine demethylase 4B)
- KIF18B (kinesin family member 18B)
- KLHL9 (kelch like family member 9)
- KPNB1 (karyopherin subunit beta 1)
- KRT84 (keratin 84)
- LEPR (leptin receptor)
- LHCGR (luteinizing hormone/choriogonadotropin receptor)
- LILRB3 (leukocyte immunoglobulin like receptor B3)
- LMO4 (LIM domain only 4)
- LTF (lactotransferrin)
- MALT1 (MALT1 paracaspase)
- MARK1 (microtubule affinity regulating kinase 1)
- MATR3 (matrin 3)
- MFNG (MFNG O-fucosylpeptide 3-beta-N-acetylglucosaminyltransferase)
- MOCS2 (molybdenum cofactor synthesis 2)
- MSX1 (msh homeobox 1)
- MTMR2 (myotubularin related protein 2)
- NPAS2 (neuronal PAS domain protein 2)
- NPHP4 (nephrocystin 4)
- NPTN (neuroplastin)
- NPTX1 (neuronal pentraxin 1)
- NR4A3 (nuclear receptor subfamily 4 group A member 3)
- NRP1 (neuropilin 1)
- NTRK2 (neurotrophic receptor tyrosine kinase 2)
- OAS1 (2'-5'-oligoadenylate synthetase 1)
- PATJ (PATJ crumbs cell polarity complex component)
- PGGT1B (protein geranylgeranyltransferase type I subunit beta)
- PIGF (phosphatidylinositol glycan anchor biosynthesis class F)
- PIH1D1 (PIH1 domain containing 1)
- PLEKHH3 (pleckstrin homology, MyTH4 and FERM domain containing H3)
- POU5F1P4 (POU class 5 homeobox 1 pseudogene 4)
- PPFIBP2 (PPFIB scaffold protein 2)
- PPIA (peptidylprolyl isomerase A)
- PPP2R5B (protein phosphatase 2 regulatory subunit B'beta)
- PRDM5 (PR/SET domain 5)
- PRDM9 (PR/SET domain 9)
- PRR14 (proline rich 14)
- PSMD9 (proteasome 26S subunit, non-ATPase 9)
- PTCD1 (pentatricopeptide repeat domain 1)
- PTK2B (protein tyrosine kinase 2 beta)
- PTPN21 (protein tyrosine phosphatase non-receptor type 21)
- REG1CP (regenerating family member 1 gamma, pseudogene)
- SIGLEC8 (sialic acid binding Ig like lectin 8)
- SLC19A4P (solute carrier family 19 member 4, pseudogene)
- SPAG7 (sperm associated antigen 7)
- SPIDR (scaffold protein involved in DNA repair)
- SUB1 (SUB1 regulator of transcription)
- SULT1E1 (sulfotransferase family 1E member 1)
- TAF6 (TATA-box binding protein associated factor 6)
- TALDO1 (transaldolase 1)
- TANC2 (tetratricopeptide repeat, ankyrin repeat and coiled-coil containing 2)
- TAOK2 (TAO kinase 2)
- TBC1D1 (TBC1 domain family member 1)
- TCP11L1 (t-complex 11 like 1)
- TM6SF1 (transmembrane 6 superfamily member 1)
- TNFRSF11B (TNF receptor superfamily member 11b)
- TRAM2 (translocation associated membrane protein 2)
- TRIM13 (tripartite motif containing 13)
- TXNRD2 (thioredoxin reductase 2)
- WASHC4 (WASH complex subunit 4)
- ZNF329 (zinc finger protein 329)
- ZNF33B (zinc finger protein 33B)
- ZNF365 (zinc finger protein 365)
- ZNF821 (zinc finger protein 821)

Down-regulated or lower (85):
- ANGPT1 (angiopoietin 1)
- PPID (peptidylprolyl isomerase D)
- NGRN (neugrin, neurite outgrowth associated)
- DSG2 (desmoglein 2)
- IFNAR1 (interferon alpha and beta receptor subunit 1)
- CD27 (CD27 molecule)
- AHNAK (AHNAK nucleoprotein)
- LST1 (leukocyte specific transcript 1)
- ADCY2 (adenylate cyclase 2)
- EAF2 (ELL associated factor 2)
- BCAT2 (branched chain amino acid transaminase 2)
- COPB2 (coat protein complex I subunit beta 2)
- CEP135 (centrosomal protein 135)
- KAZN (kazrin, periplakin interacting protein)
- GINS1 (GINS complex subunit 1)
- GET1 (guided entry of tail-anchored proteins factor 1)
- CDH4 (cadherin 4)
- CNTNAP1 (contactin associated protein 1)
- EPS8L2 (EPS8 signaling adaptor L2)
- CD28 (CD28 molecule)
- H3C11 (H3 clustered histone 11)
- FOXG1 (forkhead box G1)
- ARID5B (AT-rich interaction domain 5B)
- CACNB1 (calcium voltage-gated channel auxiliary subunit beta 1)
- ARF1 (ARF GTPase 1)
- GAPDH (glyceraldehyde-3-phosphate dehydrogenase)
- NOLC1 (nucleolar and coiled-body phosphoprotein 1)
- BTBD7 (BTB domain containing 7)
- CALM1 (calmodulin 1)
- ARHGAP25 (Rho GTPase activating protein 25)
- AQP1 (aquaporin 1 (Colton blood group))
- ALDH3B1 (aldehyde dehydrogenase 3 family member B1)
- DEPDC5 (DEP domain containing 5, GATOR1 subcomplex subunit)
- CPNE3 (copine 3)
- FH (fumarate hydratase)
- ADM (adrenomedullin)
- ATXN7L1 (ataxin 7 like 1)
- AP4E1 (adaptor related protein complex 4 subunit epsilon 1)
- ASH1L (ASH1 like histone lysine methyltransferase)
- ATOX1 (antioxidant 1 copper chaperone)
- AP1M2 (adaptor related protein complex 1 subunit mu 2)
- SH3BP5 (SH3 domain binding protein 5)
- ADSL (adenylosuccinate lyase)
- CCDC25 (coiled-coil domain containing 25)
- SBSPON (somatomedin B and thrombospondin type 1 domain containing)
- PHGDH (phosphoglycerate dehydrogenase)
- ADGRE5 (adhesion G protein-coupled receptor E5)
- BCAM (basal cell adhesion molecule (Lutheran blood group))
- MYO15B (myosin XVB)
- H4C4 (H4 clustered histone 4)
- CRIPT (CXXC repeat containing interactor of PDZ3 domain)
- HOXA11 (homeobox A11)
- PTPN13 (protein tyrosine phosphatase non-receptor type 13)
- APOD (apolipoprotein D)
- GNAT1 (G protein subunit alpha transducin 1)
- EFHD1 (EF-hand domain family member D1)
- RBM12B (RNA binding motif protein 12B)
- ASGR2 (asialoglycoprotein receptor 2)
- RAB27A (RAB27A, member RAS oncogene family)
- LAMA3 (laminin subunit alpha 3)
- NUP133 (nucleoporin 133)
- CHMP6 (charged multivesicular body protein 6)
- ATG3 (autophagy related 3)
- HADHA (hydroxyacyl-CoA dehydrogenase trifunctional multienzyme complex subunit alpha)
- STAT3 (signal transducer and activator of transcription 3)
- PLXND1 (plexin D1)
- HNRNPH2 (heterogeneous nuclear ribonucleoprotein H2)
- BTF3P11 (basic transcription factor 3 pseudogene 11)
- APOC4 (apolipoprotein C4)
- GP2 (glycoprotein 2)
- EIF4E2 (eukaryotic translation initiation factor 4E family member 2)
- ABHD2 (abhydrolase domain containing 2, acylglycerol lipase)
- CEP85 (centrosomal protein 85)
- DOCK5 (dedicator of cytokinesis 5)
- ARNT2 (aryl hydrocarbon receptor nuclear translocator 2)
- C19orf53 (chromosome 19 open reading frame 53)
- CNOT6 (CCR4-NOT transcription complex subunit 6)
- EVA1B (eva-1 homolog B)
- CMPK1 (cytidine/uridine monophosphate kinase 1)
- SCP2 (sterol carrier protein 2)
- BRCA2 (BRCA2 DNA repair associated)
- FAM135A (family with sequence similarity 135 member A)
- VGLL4 (vestigial like family member 4)
- PTPRK (protein tyrosine phosphatase receptor type K)
- ATP2C1 (ATPase secretory pathway Ca2+ transporting 1)
